# Dysregulated Cerna Talaromyces Marneffei GSE154779 1

Organism: Homo sapiens
Source: Enrichr library RNAseq Automatic GEO Signatures Human
Set type: genes differentially expressed between conditions of a GEO RNA-seq study

Up-regulated or higher (250):
CCDC152, TEF, LRG1, ADM2, PKIG, CXCL1, TRAF1, LRFN3, HIC1, KMT2D, MIDN, GBP2, KLC2, TRIM26, MLLT6, GM2A, BCL9, DRP2, PIM3, KCNG1, COL9A2, FOSB, RPS6KA2, AHDC1, EHD1,
SLC1A5, MEF2D, MB, SKI, BHMT2, HLX, GADD45B, HSPA1B, PIM2, TBC1D17, SYN2, ITPRIP, XIRP1, NOCT, CXCL3, ZFP36, RP11-1212A22.4, CRACD, KIF21B, GPR84, DDIT4, BTBD19, AC006486.9, MON1B, PKD1,
FOXH1, MIDEAS, SCAF1, NFKBIZ, FLNB, NXPH4, EGR4, ULK1, OPRL1, WARS1, RP11-321N4.5, CCL3, RAB43, SMN1, PPP1R18, ESAM, RP11-298I3.5, PKD1P6, AMPD3, CASS4, CHAC1, CD101, FBRS, ADORA2A, SULT1A2,
RP11-629F19.1, ASS1, NR4A1, GSE1, KCNH4, CFAP157, PLCH2, F8A1, PTGS2, CH507-9B2.1, RPLP0P2, PHGDH, ANKRD63, AC104073.1, CAMTA2, IQCE, SEC16A, OSM, HSPA1A, PILRA, EGR1, PHACTR1, RCAN1, HAO2, IER5,
ADPRHL1, CD83, CABLES1, SLC43A2, RP11-1035H13.3, B4GALT1, NAV2, LIF, CCL4L2, CCL4, TNRC18, TREML2, TRIB3, ONECUT1, ROS1, CSF1, ICAM1, JDP2, SHISA2, KCNC3, FOSL2, GPX3, TNFRSF1B, DKK2, STX11,
NFKBIA, MALL, STARD5, FOS, UROC1, CCL3L3, JUNB, CTD-2370N5.3, TLE3, DOT1L, HIVEP2, CTNS, WDTC1, MNT, TMEM88, SSC5D, CFAP410, RPS12P20, NR4A2, MARCKS, SNAI1, DUSP1, LRATD2, TNF, NPIPA3,
ARHGAP23, NPAP1P2, SESN2, BAHCC1, SLC16A11, AC105052.1, CSF2, ARID3A, EGR3, WASHC1, PHC1P1, VAMP2, GPT2, ALPK3, AC023283.1, PPP1R15A, SMOX, ESPL1, TOX2, CSF3, INO80B-WBP1, IRAK2, ZNF311, GEM, MAP2K3,
ABTB2, SH2D2A, SLC7A1, FGR, BTG2, FRMD1, CCL1, RP11-244H3.4, PCDH12, STC2, CHST2, HSPA6, TNFAIP6, BHLHE40, ETS2, TP53INP2, ZMIZ2, ARC, AQP1, RP11-522B15.6, INHBE, JUN, ATG2A, UBL4B, MYADM,
TNFSF15, OTUD1, KLF7P1, HSPB7, SETD1B, VSIG2, THRA, UNC13A, FGF11, SNN, TIPE1, EEIG1, VEGFA, CTD-2192J16.22, HYI, MAFF, ASB2, ICOSLG, SMCR8, ATF5, G0S2, UBBP3, KDM6B, BBS1, SPRY1,
CLEC4M, SMAD7, AARS1, CC2D1A, EGR2, RP11-12A20.4, CEBPA, SLC7A5, MFSD2A, ECE1, H2BC19P, IER3, CXCL2, FCMR, MOB3C, H2AC19, TKTL1, ZC3H12A, NR4A3, ANO7L1, COXFA4L2, CCL3L1, FAM25G, TNFAIP2, TRIM25

Down-regulated or lower (250):
RP11-206L10.8, CTD-3074O7.11, PTBP2, LIPJ, RPL12P38, SMG1P3, S100A2, SCN7A, SLA, CLDN4, COL1A2, FAM216A, GRIN2B, TBC1D8B, BMS1P22, ALMS1P1, RP11-541M12.3, GGH, DNALI1, CTD-2021K4.1, CDH11, RP11-603J24.9, GNG11, RIMS2, MIA,
MTCO1P40, RP11-668G10.2, RP11-123C21.2, RP3-486I3.4, RP11-435I10.4, MEIOB, CTD-2132N18.3, PCOLCE2, NPIPB9, BAGE2, GSDMA, PMS2P7, ZNF876P, LAMC2, RPS6P25, ASNSP3, ACSM2B, BCKDHB, TMEM196, VIL1, RP11-632K20.7, RP11-187C18.3, GPR160, TGFB3, CTC-432M15.3,
HSPE1, ZNF138, EEF1AKMT2, ZNF107, RPL5P34, FAM204A, EEPD1, CCN6, GINS2, ZNF680, ANKRD20A5P, RANBP17, H2AZP3, SERF1A, CCDC198, RP11-473O4.1, OTULINL, ZNF816-ZNF321P, NOSTRIN, ABCA11P, CMB9-22P13.1, UBE2Q2P2, SERPINF2, HSFX2, RP11-240B13.2,
FARP1, SEC14L4, RP4-635A23.3, C10orf88, MRPL27, FAM81B, RGS17, HERC5, PTCH2, TXLNGY, CHAD, HHIP, ADI1, ANKRD20A1, ZNF443, ITFG2, ATP8A1, PLK2, WSCD1, HSP90AB4P, RRAD, KB-1205A7.1, PPAT, AQP7, SF3A3P2,
PTGES3P2, CRB1, RPS29, RP11-124L9.1, NRBF2P5, KHDRBS2, AL023875.1, C1GALT1P1, LALBA, LILRA5, PRSS16, AL356053.1, CALB1, RP11-301G19.2, NXNL2, NEK10, MICOS10-NBL1, TMED11P, DCLK3, RP11-512M8.5, OIP5, RP11-651P23.4, ABCA12, ITGB3BP, ENPP1,
SUMO4, MARCHF1, CFAP300, NADK2, NUAK1, AC005517.3, RP11-247I13.6, RGS13, UBBP4, RPS10P5, ENPP7P8, DNAJC25-GNG10, CMAHP, RP11-507K12.1, RP11-3J10.7, CTC-448F2.6, SHLD2P1, IGFBP5, CENPK, RBX1, CD200R1, ATP4B, NPIPB6, RP11-2J18.1, MPV17L,
PCDHA9, H4C3, CTC-412M14.5, TPRKBP2, PALS2, CHCHD2, RP11-153M3.1, ATP5MFP6, RP11-613M10.8, ENAM, IGF2BP3, SPCS2, RP11-114H24.2, HSP90AB3P, WHAMMP2, BOLA2, RP11-62J1.3, KPNA5, CCNE1, SRL, RPS3AP6, LHFPL1, PET117, FN1, RP11-484L7.1,
GAPDHP44, MMP16, CCDC126, ZNF254, RP11-576C2.1, RPL4P4, TOMM7, CYP4F12, RP11-109P14.8, SCG3, SCCPDH, RP11-152F13.13, ZNF124, ITGB8, LMAN1L, LGALS14, MMP13, DLG3, PKIB, ABC14-864958H18.2, C1orf141, AC007192.4, CSNK1A1P1, RP11-141C7.3, RP11-14I17.1,
FANCM, CENPU, RP11-113C12.4, RNF113B, COL24A1, FAM91A3P, ZNF461, DSCC1, CYSLTR1, ECM2, SUGT1P1, AMY1A, OR55B1P, RNF128, LRRC40, YPEL1, ZDHHC13, CACNB4, RP11-626I20.1, RP11-234A1.1, LRRIQ3, PCDHGB8P, TOMM5, EPGN, PLEKHG1,
PRIM2, VRK1, PTS, HMGA2, RPL18P13, HMGB1P5, RPL26P9, MNS1, CLEC4A, DKK3, CH17-264B6.4, CDHR2, DDX43, EEF1A1P10, AMDHD1, RP1-315G1.1, PKP2, AL365273.1, RP11-33B1.1, DDX25, FRG2C, COL10A1, RRH, MTHFD2L, FAM111B

Study: GSE154779
